Gene list: BRD-K12168891_-666_HT29_6.0_h_10.0_um
Species: Homo sapiens
Database: Harmonizome dataset LINCS L1000 CMAP Signatures of Differentially Expressed Genes for Small Molecules
Set type: small molecule perturbation
Association: gene-small molecule associations by differential expression of gene following small molecule perturbation
Measurement: gene expression by L1000 assay

Increased expression (21):
CD52, PEG3, CLEC2B, AQP1, PLCL1, LAMP3, PSPH, FST, LRRC17, 1060P11.3, CCR2, IGFBP2, COL1A2, VSNL1, COL3A1, IFI44L, HOXC10, GAGE3, CYCS, SELENOP, IFI6

Decreased expression (6):
AP2B1, LSM7, PCCB, PDZD8, RPS4Y1, SFN
